Organism: Rattus norvegicus
Source: Enrichr library DrugMatrix
Set type: genes differentially expressed in rat or human cells and tissues after a compound
Resource: https://ntp.niehs.nih.gov/drugmatrix/

Up-regulated or higher (357):
Lsm5, Rufy1, Dnajc8, Btbd10, Gtf2h5, Etfb, Fhl1, Pfdn2, Slc35f5, Ndufb5, Cnot10, Inha, Srsf5, Htra3, Nfib, Psmd2, Btbd1, Selenof, Klc1, Ssr3, Cltc, Mypn, Snrnp200, Ppp2ca, Mxd4,
Cd74, Txndc12, Rps20, Bag1, Rps19, Nedd8, Sod1, Rnf130, Mrpl41, Ptgr2, Ppfibp1, Ndufs6, Nme2, Rbpms, Spsb1, Rps8, Mmp2, Aopep, Tmed9, Fth1, Cdkn1a, Prkar1a, Golga7, Mybpc3, Cops2,
Maf1, Tmed2, Sik1, Pgap6, Usf2, Pccb, Rbbp7, Tnfrsf12a, Nfkb1, Adamts1, Sdcbp, Fahd2a, Penk, Ccl2, Pdlim4, Snrpb, Tgoln2, Mgp, Mrps15, Rnf10, Stt3b, Chchd3, Mrps28, Ndrg4, Mfn2,
Uqcrh, Cept1, Fitm1, Atp5f1a, Lgals3, Rnase4, Ptcd3, Resf1, B3galnt1, Top1, Rpl10, Use1, Rapgef5, Larp4b, Rock2, Cox7a2l, Snrpel1, Inpp5a, Hnrnpk, Rpsa, Gadd45a, Spag9, Raly, Habp4, Wsb2,
Hspb8, Ccdc141, Ift81, Klhl41, Hcfc1r1, Ybx3, Ctla2a, Klf9, Timm8a1, Ctnnal1, Dync1li2, Ndufb7, Hnrnpf, Rhoc, Pitrm1, Tppp3, Hmgn1, Tspan3, Bud31, Ddit4l, Sorbs2, Grpel1, Dot1l, Tcp11l2, Sesn1,
Slc4a1ap, Efr3a, Dab2ip, Sln, Akt2, Eif5, Scp2, Eif4g2, Ccng1, Mrps27, Lamtor2, Gripap1, Lmcd1, Gpihbp1, Sorbs1, Tfam, Tsc22d1, Jade1, Rpl12, Zfp638, Calm3, Cidea, Wdr13, Rtn1, Cebpd,
Kdelr1, Pdk4, Ndufa5, Rhoa, Sytl2, Ran, Psmb4, Ube2j2, Pcbp1, Hspa5, Tagln2, Dkk3, LOC685548, Aldh6a1, Ccl5, Ivns1abp, Spink8, Nudt4, Anxa5, Rps6, Tceal8, Xirp1, Decr1, Sparc, Eif5b-ps1,
Fam162a, Hipk1, Rbm39, Ccl6, Uba2, Ifngr1, Col6a3, Abi3bp, Stard7, Csrp3, Cpt1a, Rab5if, Psma4, Fyttd1, Sec11a, Akt1, Tbca, Dhrs7c, Mrpl43, Hspa8, Atp5f1c, Ccdc47, Cav1, Tsen34, Tmem65,
Fxr2, Poglut3, Tpm2, Eif3h, Alas1, Irf2bpl, Clk4, Wls, Ankrd13c, Lmod2, Icam1, Il16, Ppm1a, Stard10, Ppp1r12c, Zfand6, Ywhah, Nek9, Abra, Lamb2, Cnn3, Cox18, Sypl1, Afg3l2, Rpl6,
Tm9sf2, Hspb7, Nop53, Acadm, Mrpl53, Pnpla2, Mrpl42, Pabir1, Rxrg, Rpl39, Neurl2, Ptpn11, Atp6v1f, Cops6, Anxa1, Smpd1, Ndufb10, Ndufa3, Ece1, Npy, Sparcl1, Mrpl16, Slc30a9, Lamp1, Tpm1,
Cstb, Rack1, Serbp1, Mrps35, Cs, Cfl1, Zfp36l2, Hadh, Eif4e, Psma5, Ctsf, Tmem134, Wdr83os, Bzw2, Qki, Slpi, Fundc1, Arl8b, Arl2bp, Ergic1, Mtx2, Ubr5, Ckm, Cox6a2, Ndufv2,
Trim35, Hmox1, Rps15, Ctsh, Rpl23, Atp1b1, Arl6ip5, Pdlim3, Hprt1, Usp28, Plaat3, Ifrd1, Enc1, Sdf4, Pxmp4, Mrps30, Depp1, Nlgn2, Vdac2, Ercc3, Mob4, Nnt, Park7, Mrpl27, Gclm,
Mrps12, Tcp1, Micos10, Mif, Auh, Cox8b, Vegfa, Cpt1b, Tnni3, Marchf6, Pyroxd2, Rps11, Atf3, Timm10, Cox7b, Son, Igfbp5, Scn7a, Timm13, Hrc, Agpat1, Ryk, Polr2f, Arf4, Trappc13,
Cyp4b1, Ankrd10, Kdelr2, Fam111a, St3gal5, Acat1, Bag3, Tubb4b, Bckdhb, Pxmp2, Ldhal1, Rnasek, Kank1, Fabp4, Luc7l2, Ppp1cb, Psme4, Perp, Ccn2, Dyrk2, Ldb3, Selenow, Sult1a1, Tram1, Cpeb4,
Fgl2, Gfpt2, LOC120102456, Dstn, Spop, Rd3l, Nek7

Down-regulated or lower (242):
Abcc1 Acaa2 Acad8 Acadl Acadvl Acta1 Adamtsl4 Adra1b Ahdc1 Aifm1 Alpk3 Ankrd9 Ap2m1 Apln Araf Arhgap21 Arid2 Asic3 Atp5f1d Atp5mc1 Atp5mc2 Atp5mc3 Atp5pb Atp5po Atp6v1c1
Baat Bach1 Banf1 Bsg Btf3 C1qbp Ca14 Calm2 Capn15 Cavin1 Cavin2 Cavin3 Cbr4 Cbx6 Ccnd2 Cd1d1 Cd36 Cdc42 Cep85 Chst10 Ciapin1 Cisd1 Coa5 Col4a1 Col5a1
Cops9 Coq7 Cox14 Cpd Crat Csde1 Cycs Dcn Ddx6 Dennd2b Dennd5a Diaph1 Dlat Dlc1 Dmac1 Dnaja2 Dnpep Dsp Dusp2 Dusp3 Dynlt3 Echs1 Eci3 Eef2 Egln1
Ehd4 Eln Faap24 Fam120a Fbxw5 Fech Fhl2 Fmc1 Foxa3 G0s2 Gask1b Gfm1 Gja1 Glod5 Gpc1 Gstp1 Gypc Hadhb Hccs Hdhd2 Hhatl Hmga2 Hopx Hrg Hspb6
Hspe1 Hypk Ibsp Idh3g Iftap Immt Inhbe Iqsec2 Isg20l1 Kansl2 Kgd4 Kmt2b Lage3 Lamtor1 Ldha Lix1l Lrrfip1 Lyz2 Macrod1 Mag Mcrip2 Miga2 Mims1 Mrfap1 Mrpl15
Mrpl17 Mrpl28 Mrps16 Mrps24 Mrps5 Mylk3 Nap1l4 Naxe Ndufaf8 Ndufb11 Ndufb8 Ndufs7 Nedd4 Nexn Nid2 Nptxr Nrbp1 Ntmt1 Obscn Paqr6 Pcca Pcmtd2 Pcsk6 Pcsk7 Pecr
Pfdn1 Pgam1 Pgk1 Pitpnb Pkdcc Pklr Pkp2 Pla2g5 Plec Pln Plpp3 Pmm2 Podxl Popdc2 Ppa1 Ppif Ppp1cc Ppp1r14c Ppp1r18 Ppp1r3c Ppp2r1b Prdx2 Prpf6 Prph Psmd11
Psme1 Pts Pttg1ip Puf60 Rab28 Rangrf Rbpms2 Rere RGD1561181 Rgs5 Rnf114 Rpl21 Rpl32 Rps17 Rps3a Rps6kb1 Rrad Rraga Rtl8a Sae1 Samm50 Sdhb Sdhd Septin2 Sert1
Sh3bgr Slc16a1 Slc25a3 Slc25a4 Slc38a2 Slc45a4 Slc4a3 Slc6a18 Smad5 Sms Smyd2 Snapin Snw1 Sptbn1 Suclg1 Dst Tacr1 Tcf4 Thada Thap3 Timm17a Tle5 Tln1 Tmem50b Tpm4
Tprg1l Tpt1 Trak2 Trim72 Triobp Tuba1b Ube2b Ugp2 Unc119 Uqcc1 Vdac3 Vegfb Vim Vps29 Vps51 Ywhag Zeb1

Set: Dexchlorpheniramine-47 mg/kg in Water-Rat-Heart-3d
